Organism: Mus musculus
Source: Enrichr library Microbe Perturbations from GEO
Set type: genes differentially expressed after infection
Resource: http://www.ncbi.nlm.nih.gov/geo/

Up-regulated or higher (317):
1200015M12Rik, 1200016E24RIK, Tcim, Stmp1, Atp5mj, 3930401B19Rik, Morf4l1-ps1, Akr1a1, Aldh1b1, Amn, Anxa4, Aoc1, Apoc3, Aprt, Areg, Arpc2, Atox1, Atp5mc3, Atp5me, Atp5mf, Atp5mk, Atp5pb, Atp5pd, Atp6ap2, Atp6v0b,
Atp6v0c, Atp6v0e, Atp6v1f, AW112010, Bcl3, Bglap2, Bhlhe40, Btg1, Calm1, Calml4, Capn15, Casp4, Cat, Ccl20, Ccl21a, Cd164, Cdh1, Cdkn1a, Cfl1, Chchd2, Chka, Chmp4b, Cldn4, Cmip, Cndp2,
Cox19, Cox4i1, Cox5a, Cox6a1, Cox6b1, Cox7a2, Cox8a, Coxfa4, Creb3l3, Cstb, Ctnnb1, Ctsa, Ctsc, Ctsh, Ctsl, Ctss, Ctsz, Cystm1, Dazap2, Dbi, Ddit3, Ddx3x, Defa-rs2, Defa24, Dera,
Dnajb9, Dusp6, Dynlt1a, Eci2, Eef1b2, Eif1, Eif3f, Elf3, Enpep, Enpp3, Epcam, Eps8l3, Ereg, Ero1a, Etfb, Ets2, Fabp1, Fbp1, Fcgrt, Folr1, Fos, Ftl1, Fuca1, Fuca2, Gabarap,
Galk1, Gba1, Ggh, Gip, Glb1, Gm10221, Gm10268, Gm10269, Gm12481, Gm12508, Gm13363, Rpl37rt, Ubb-ps, Gm19579, GM20253, Gm3150, Gm4076, Gm5805, Gm8615, Gng5, Gns, Gpbp1, Gpx1, Gpx3, Gpx4,
Grn, Gstm5, Guca2a, Guca2b, H2-T23, H2az2, H2bc4, Hba-a2, Hbb-b1, Heph, Hexa, Hexb, Higd2a, Hint1, H2ac23, Hspa8, Ifi30, Ifit1, Ifit2, Ifitm1, Ifrd1, Il1b, Irf1, Itm2b, Itm2c,
Ivns1abp, Klf4, Klf5, Klhl9, Krt18, Kxd1, Lamp1, Lamtor3, Laptm4b, Leap2, Lgals2, Lgals4, Lgmn, LOC100503055, LOC100503721, LOC100504949, LOC630855, Mcl1, Meltf, Mfge8, Mmp13, Ms4a10, Mt1, Mt2, Mttp,
Muc17, Myl6, Naga, Nat8, Nckap1, Ndrg1, Ndufa1, Ndufa13, Ndufa3, Ndufa6, Ndufb9, Ndufv3, Neat1, Neu1, Nfkbia, Nme2, Nop10, Npc2, Npl, Nr1h4, Nrip1, Nts, Pank3, Parp14, Pdcd4,
Pdzk1ip1, Phlda1, Pla2g12b, Plbd1, Plin2, Plpp2, Plscr1, Pnp, Pnp2, Pnrc1, Ppia, Prap1, Prelid1, Prkg2, Prpsap1, Psenen, Rab11a, Rab30, Rcan1, Reg3b, Reg3g, Retreg1, Rhou, Rhpn2, Rnase4,
Rnf128, Rnf186, Rpl11, Rpl13, Rpl13a, Rpl18, Rpl21, Rpl23a, Rpl28, Rpl35a, Rpl36, Rpl37a, Rpl41, Rpl7a, Rplp0, Rplp1, Rplp2, Rps11, Rps14, Rps15, Rps16-ps2, Rps20, Rps26, Rps27rt, Rps28,
Rps29, Rps3, Rps5, Rpsa, Rsad2, Rtp4, S100a1, Saa3, Samd8, Sat1, Scpep1, Sdhb, Sec23a, Selenop, Sem1, Sephs2, Serinc3, Serpinb1a, Serpinb6a, Slc20a1, Slc26a2, Slc2a8, Slc34a2, Slc38a2, Slc39a8,
Slc46a3, Slc66a1, Slc7a9, Socs3, Spink1, Sptlc2, Sqstm1, St3gal1, Stx7, Sult1d1, Tax1bp3, Tbca, Tceal9, Tgoln1, Tgoln2, Tgtp1, Tm4sf20, Tma7, Tmem144, Tmem37, Tmem51, Tmsb10, Tmsb4x, Tnfrsf1a, Tnip1,
Tob1, Tomm20, Tor1aip2, Tpp1, Tpt1, Trappc2l, Tspan13, Txn1, Txndc17, Uap1l1, Ubald2, Ugt1a10, Uqcr11, Uqcrb, Vamp8, Vkorc1, Wsb1

Down-regulated or lower (283):
Rab5if, 1810009J06Rik, Prss3b, Lypd8l, Bkgd, Abhd1, Acaa2, Acadm, Aco2, Acta2, Actb, Actr2, Ada, Adamdec1, Adipor2, Adtrp, Afp, Agr2, Ahcy, Ahsg, Akr1c6, Alb, Aldob, Ambp, Amy2a4,
Anxa13, Ap1m2, Apoa1, Apoa2, Apob, Apoc2, Apoe, Apoh, Arcn1, Arf1, Arhgdia, Ass1, Atp1b1, Atp5f1a, Atp5f1b, BC094435, Bdh1, Bhmt, C3, Calr, Casp6, Ccl25, Cct5, Cct6a, Cd24a,
Cdhr5, Cdr2, Cel, Cela1, Cela2a, Cela3b, Cfi, Chchd10, Chgb, Cideb, Clca1, Cldn7, Clps, Clptm1, Col3a1, Copa, Copb2, Cpa1, Cpa2, Cpb1, Crot, Cs, Csf1r, Ctnna1, Ctrb1,
Ctrl, Cubn, Cyc1, Cycs, Cyp2c65, Cyp2d26, Cyp2e1, Cyp3a11, Cyp4f16, Dcn, Ddx60, Dgat1, Dgat2, Dhrs1, Dhrs4, Dmbt1, Dnaja1, Dnajc8, Dstn, Eef1g, Eif4h, Eno1, Eno1b, Ephx2, Eps8l2,
Fabp2, Fam162a, Fau, Fcgbp, Fdx1, Fga, Fgb, Fgg, Fth1, G6pc1, Gapdh, Gc, Ghitm, Rps18-ps6, H3f5, Gm13430, Gm16374, GM3601, Ncoa4-ps, Got2, Gpt, H19, H3f3a, Hadha, Hadhb,
Hmgcs2, Hnrnpf, Hpx, Hsd17b11, Hsp90aa1, Hsp90ab1, Hspa5, Hspd1, Idh1, Idh3b, Igfbp1, Ins1, Ins2, Irf7, Kdelr2, Klk1, Kng1, Laptm4a, Ldha, LOC100044627, LOC100504952, Lrrc59, Manf, Mgst1, Mme,
Mocs2, Mptx1, Mrfap1, Msmo1, MARC2, Muc13, Ndufa8, Ndufs6, Nedd4, Nedd8, Nlrp6, Npm1, Ca2, Nrep, Oat, Oaz1, Ostc, Pah, Pck1, Pdia3, Pdia4, Pepd, Pgam1, Pkm, Plac8,
Pnliprp1, Pnliprp2, Ppa1, Prdx1, Prdx5, Prss1, Prss2, Prss3, Try5, Psma3, Psma4, Psmd14, Psmd6, Ptma, Pzp2, RAB1, Rack1, Rbp4, Reg4, Rnase1, Rpl10, Rpl15, Rpl17-ps10, Rpl19, Rpl22l1,
Rpl23, Rpl26, Rpl34, Rpl36a, Rpl39, Rpl4, Rpl5, Rpl7, Rpl9, Rps17, Rps25, Rps3a1, Rps6-ps4, Rps7, S100a8, S100a9, Sar1b, Sdhc, Sdhd, Sec23b, Sec24d, Sec31a, Serp1, Serpina1a, Serpina1c,
Serpina3k, Serpina3n, Serpini2, Sgk1, Slc25a5, Slc26a6, Slc27a2, Slc2a2, Slc37a4, Slc3a1, Slc40a1, Slc46a1, Slc6a8, Smcp, Smpdl3a, Snrnp27, Snx3, Snx9, Sod1, Spcs2, Sprr2a1, Sprr2a2, Srsf5, Ssr3, Stard7,
Sucla2, Sycn, Tcl1b3, Tcp1, Tdrp, Tff3, Tfg, Timm17a, Timm23, Tmbim6, Tmem45b, Tmt1b, Tomm5, Tpd52, Tpi1, Tpm4, Tcra, Trav9d-3, Trf, Ttr, Tuba1a, Tuba1b, Txndc5, Txnip, Ube2d3,
Uqcrc2, Uqcrfs1, Vcp, Vdac1, Vdac2, Xist, Reg1, Zg16

Gene list: Shigella flexneri_mouse_intestinal tissues_GDS3392_microbe:40
Study: GDS3392
